Organism: Homo sapiens
Source: Harmonizome dataset CMAP Signatures of Differentially Expressed Genes for Small Molecules
Set type: small molecule perturbation
Association: gene-small molecule associations by differential expression of gene following small molecule perturbation
Measurement: gene expression by microarray

Increased expression (99):
- DCLRE1C (DNA cross-link repair 1C)
- E2F4 (E2F transcription factor 4)
- HIRA (histone cell cycle regulator)
- BCAS3 (BCAS3 microtubule associated cell migration factor)
- CDH2 (cadherin 2)
- PPIL2 (peptidylprolyl isomerase like 2)
- TMED2 (transmembrane p24 trafficking protein 2)
- PRR7 (proline rich 7, synaptic)
- SMG7 (SMG7 nonsense mediated mRNA decay factor)
- SLC16A3 (solute carrier family 16 member 3)
- PLPBP (pyridoxal phosphate binding protein)
- NINJ1 (ninjurin 1)
- EML3 (EMAP like 3)
- IDH3G (isocitrate dehydrogenase (NAD(+)) 3 non-catalytic subunit gamma)
- UPF3A (UPF3A regulator of nonsense mediated mRNA decay)
- GAPDH (glyceraldehyde-3-phosphate dehydrogenase)
- ACTN1 (actinin alpha 1)
- HSDL2 (hydroxysteroid dehydrogenase like 2)
- DEAF1 (DEAF1 transcription factor)
- ROBO3 (roundabout guidance receptor 3)
- PPP3R1 (protein phosphatase 3 regulatory subunit B, alpha)
- TIMM17B (translocase of inner mitochondrial membrane 17B)
- TNFAIP1 (TNF alpha induced protein 1)
- TMEM80 (transmembrane protein 80)
- ST7 (suppression of tumorigenicity 7)
- CHAF1A (chromatin assembly factor 1 subunit A)
- SBNO2 (strawberry notch homolog 2)
- CYP1A2 (cytochrome P450 family 1 subfamily A member 2)
- DDX27 (DEAD-box helicase 27)
- DDR1-DT (DDR1 divergent transcript)
- FGF23 (fibroblast growth factor 23)
- ZNHIT2 (zinc finger HIT-type containing 2)
- GMIP (GEM interacting protein)
- TEX261 (testis expressed 261)
- MAX (MYC associated transcriptional regulator X)
- PTN (pleiotrophin)
- TGFBRAP1 (transforming growth factor beta receptor associated protein 1)
- FADS3 (fatty acid desaturase 3)
- ARHGAP26 (Rho GTPase activating protein 26)
- MIIP (migration and invasion inhibitory protein)
- SEMA4C (semaphorin 4C)
- AP2S1 (adaptor related protein complex 2 subunit sigma 1)
- GOLGA2 (golgin A2)
- NUP210 (nucleoporin 210)
- ACAD10 (acyl-CoA dehydrogenase family member 10)
- RPGR (retinitis pigmentosa GTPase regulator)
- PHTF2 (putative homeodomain transcription factor 2)
- GGA2 (golgi associated, gamma adaptin ear containing, ARF binding protein 2)
- HCFC1R1 (host cell factor C1 regulator 1)
- ZNF787 (zinc finger protein 787)
- CHST3 (carbohydrate sulfotransferase 3)
- MBD4 (methyl-CpG binding domain 4, DNA glycosylase)
- XPNPEP1 (X-prolyl aminopeptidase 1)
- ARRB2 (arrestin beta 2)
- TCF3 (transcription factor 3)
- TEDC2 (tubulin epsilon and delta complex 2)
- PPARD (peroxisome proliferator activated receptor delta)
- NCOA3 (nuclear receptor coactivator 3)
- TNPO2 (transportin 2)
- P2RX4 (purinergic receptor P2X 4)
- PHC1 (polyhomeotic homolog 1)
- ZNF174 (zinc finger protein 174)
- EFNB1 (ephrin B1)
- EPM2A (EPM2A glucan phosphatase, laforin)
- CCN3 (cellular communication network factor 3)
- PRMT7 (protein arginine methyltransferase 7)
- PIP5K1A (phosphatidylinositol-4-phosphate 5-kinase type 1 alpha)
- SPTBN1 (spectrin beta, non-erythrocytic 1)
- NFYA (nuclear transcription factor Y subunit alpha)
- MRPL57 (mitochondrial ribosomal protein L57)
- GIT2 (GIT ArfGAP 2)
- MYL9 (myosin light chain 9)
- ASF1A (anti-silencing function 1A histone chaperone)
- PCDH9 (protocadherin 9)
- DCAF8 (DDB1 and CUL4 associated factor 8)
- HEMK1 (HemK methyltransferase 1, mitochondrial release factors N(5)-glutamine)
- RABIF (RAB interacting factor)
- TAGLN3 (transgelin 3)
- NCAPH2 (non-SMC condensin II complex subunit H2)
- MED15 (mediator complex subunit 15)
- VCAN (versican)
- POLM (DNA polymerase mu)
- NUPR1 (nuclear protein 1, transcriptional regulator)
- PDAP1 (PDGFA associated protein 1)
- TCP11L1 (t-complex 11 like 1)
- PARP3 (poly(ADP-ribose) polymerase family member 3)
- KDM2A (lysine demethylase 2A)
- SETMAR (SET and mariner transposase domain methyltransferase)
- CXCR4 (C-X-C motif chemokine receptor 4)
- CREB1 (cAMP responsive element binding protein 1)
- TRMU (tRNA mitochondrial 2-thiouridylase)
- SAMD9 (sterile alpha motif domain containing 9)
- TANC2 (tetratricopeptide repeat, ankyrin repeat and coiled-coil containing 2)
- IKZF5 (IKAROS family zinc finger 5)
- CTH (cystathionine gamma-lyase)
- MAP7 (microtubule associated protein 7)
- OCRL (OCRL inositol polyphosphate-5-phosphatase)
- LRRC1 (leucine rich repeat containing 1)
- RPS9 (ribosomal protein S9)

Decreased expression (100):
A1CF ANXA10 APOL6 ARHGAP10 ARPIN ATG10 BEX1 BIRC3 BRINP2 CABYR CD34 CDT1 CES3 CHST11 CLDN1 COLGALT2 CPEB1 CPED1 CTC1 DHRS9 DNAJA4 DNMBP DPF3 EEF2KMT FAT4
FLVCR2 FOXC1 GABPA GMEB1 GRM6 H2AC16 H3C8 HDAC7 HDHD3 HHIPL2 HIVEP3 HLX HS1BP3 HSF2BP IL12A IL33 INF2 INPP5B IPO8 ITPKA KCNJ2 KCNS3 KDM7A KIF13A KIRREL1
KPTN KRT86 LOC390998 LRFN3 LRRC8E LRRK1 LYL1 LYPD3 MAP3K20 MAPK12 MCMBP ME3 MICAL1 NID2 NSMAF PAIP2B PAN2 PARD6A PBLD PEX26 PGCKA1 PLEKHO1 PODNL1 PRAME PRTN3
PTK6 RAB23 RNF19A RPL10L SGK2 SLC12A8 SLC12A9 SNHG20 SSTR5 ST3GAL5 SYNE3 SYT17 TBKBP1 THRAP3 TMEM132A TMEM53 TMSB15A TNFSF9 TUBG2 WNT10B YJU2 ZFP30 ZNF350 ZNF665 ZNF816

Gene set: Gly-His-Lys-6560
